# LJP005 PC3 24H-PF-431396-0.37

Organism: Homo sapiens
Source: Enrichr library LINCS L1000 Chem Pert
Set type: genes differentially expressed after treatment with a drug or compound
Resource: https://clue.io/

Up-regulated or higher (53):
PON2, ST6GALNAC2, RNF128, MARCKSL1, ANXA3, DDX3Y, CDKN1A, S100P, CXCL8, SCGB1D2, SLC4A4, LCN2, TFF3, SERPINB5, WSB1, KLK6, GSTT1, IER5, PIK3C2B, SERPINF1, TPPP3, SCGB2A1, TGFBI, CCL20, NEDD9,
IL6, PTGS1, SFTPA2, GSN, GALNT6, WFDC2, LIMA1, CLDN3, CFB, EPHB2, SOX9, MVP, INAVA, CEACAM6, LIF, SOX4, AGR2, IGFBP3, ABCA2, CTSH, IFI6, SEL1L3, SPINK1, TSPAN13, SLC44A4,
SERPINB2, DDX42, NEFH

Down-regulated or lower (34):
HEBP1 CRISP3 CLU NELL2 RRS1 MAOB KRT13 MAL MAN1A1 TMEM243 VTCN1 ABCC5 THBS4 SESN1 MAN1C1 SDC2 CD24 TMED2 RHCG FHL1 DOCK4 IGFBP1 ADIRF SPRR3 PSAT1
VAV3 XPO7 BAG2 NPTX2 NUDT11 VSIG4 TAF9B DEPP1 DPYSL3
